Organism: Homo sapiens
Source: Harmonizome dataset Tahoe Therapeutics Tahoe 100M Perturbation Atlas
Set type: drug perturbation
Association: gene-drug perturbation associations by differential expression of gene following drug perturbation
Measurement: gene expression by RNA-seq

Increased expression (100):
- AHNAK (AHNAK nucleoprotein)
- TXNIP (thioredoxin interacting protein)
- EGR1 (early growth response 1)
- SQSTM1 (sequestosome 1)
- PLEC (plectin)
- SAMD9 (sterile alpha motif domain containing 9)
- PALM2AKAP2 (PALM2 and AKAP2 fusion)
- BIRC3 (baculoviral IAP repeat containing 3)
- MCL1 (MCL1 apoptosis regulator, BCL2 family member)
- HDAC9 (histone deacetylase 9)
- HIVEP2 (HIVEP zinc finger 2)
- PPP1R15A (protein phosphatase 1 regulatory subunit 15A)
- MACF1 (microtubule actin crosslinking factor 1)
- LAMC2 (laminin subunit gamma 2)
- STAT1 (signal transducer and activator of transcription 1)
- ABL2 (ABL proto-oncogene 2, non-receptor tyrosine kinase)
- EGFR (epidermal growth factor receptor)
- TXNRD1 (thioredoxin reductase 1)
- CDK6 (cyclin dependent kinase 6)
- MYH9 (myosin heavy chain 9)
- IFIT2 (interferon induced protein with tetratricopeptide repeats 2)
- IFIT3 (interferon induced protein with tetratricopeptide repeats 3)
- RIGI (RNA sensor RIG-I)
- PDE4D (phosphodiesterase 4D)
- FOSL1 (FOS like 1, AP-1 transcription factor subunit)
- MUC5AC (mucin 5AC, oligomeric mucus/gel-forming)
- PARP14 (poly(ADP-ribose) polymerase family member 14)
- TOP1 (DNA topoisomerase I)
- ZNF217 (zinc finger protein 217)
- RASAL2 (RAS protein activator like 2)
- TNFAIP3 (TNF alpha induced protein 3)
- IL6ST (interleukin 6 cytokine family signal transducer)
- DST (dystonin)
- NFAT5 (nuclear factor of activated T cells 5)
- SNAPC1 (small nuclear RNA activating complex polypeptide 1)
- BHLHE40 (basic helix-loop-helix family member e40)
- PHLDA1 (pleckstrin homology like domain family A member 1)
- UBC (ubiquitin C)
- SFPQ (splicing factor proline and glutamine rich)
- KLF10 (KLF transcription factor 10)
- HMGA2 (high mobility group AT-hook 2)
- JUN (Jun proto-oncogene, AP-1 transcription factor subunit)
- ASPH (aspartate beta-hydroxylase)
- DDX60L (DExD/H-box 60 like)
- ARRDC3 (arrestin domain containing 3)
- NFKB1 (nuclear factor kappa B subunit 1)
- HIVEP1 (HIVEP zinc finger 1)
- H1-0 (H1.0 linker histone)
- PLAU (plasminogen activator, urokinase)
- IFI16 (interferon gamma inducible protein 16)
- IMMP2L (inner mitochondrial membrane peptidase subunit 2)
- CXCL8 (C-X-C motif chemokine ligand 8)
- CPNE8 (copine 8)
- ARHGAP26 (Rho GTPase activating protein 26)
- ADAR (adenosine deaminase RNA specific)
- PMAIP1 (phorbol-12-myristate-13-acetate-induced protein 1)
- ETS1 (ETS proto-oncogene 1, transcription factor)
- AHNAK2 (AHNAK nucleoprotein 2)
- ASAP1 (ArfGAP with SH3 domain, ankyrin repeat and PH domain 1)
- SRGAP1 (SLIT-ROBO Rho GTPase activating protein 1)
- NR1D1 (nuclear receptor subfamily 1 group D member 1)
- JAG1 (jagged canonical Notch ligand 1)
- BRIP1 (BRCA1 interacting DNA helicase 1)
- DOCK4 (dedicator of cytokinesis 4)
- ERRFI1 (ERBB receptor feedback inhibitor 1)
- IFI44 (interferon induced protein 44)
- LYST (lysosomal trafficking regulator)
- TNFAIP2 (TNF alpha induced protein 2)
- SETX (senataxin)
- IRF1 (interferon regulatory factor 1)
- KRT17 (keratin 17)
- NFKB2 (nuclear factor kappa B subunit 2)
- SP100 (SP100 nuclear body protein)
- SOD2 (superoxide dismutase 2)
- IFIH1 (interferon induced with helicase C domain 1)
- FRMD6 (FERM domain containing 6)
- YAP1 (Yes1 associated transcriptional regulator)
- DPYD (dihydropyrimidine dehydrogenase)
- RIN2 (Ras and Rab interactor 2)
- SPTAN1 (spectrin alpha, non-erythrocytic 1)
- OAS3 (2'-5'-oligoadenylate synthetase 3)
- CPEB2 (cytoplasmic polyadenylation element binding protein 2)
- ZC3H12C (zinc finger CCCH-type containing 12C)
- ZC3H11A (zinc finger CCCH-type containing 11A)
- PER1 (period circadian regulator 1)
- ITGAV (integrin subunit alpha V)
- IFI44L (interferon induced protein 44 like)
- NFKBIA (NFKB inhibitor alpha)
- PPL (periplakin)
- RSAD2 (radical S-adenosyl methionine domain containing 2)
- PRRC2C (proline rich coiled-coil 2C)
- GBE1 (1,4-alpha-glucan branching enzyme 1)
- RBMS3 (RNA binding motif single stranded interacting protein 3)
- LRP1B (LDL receptor related protein 1B)
- ERBIN (erbb2 interacting protein)
- SAMD9L (sterile alpha motif domain containing 9 like)
- ZFP36 (ZFP36 zinc finger CCCH-type)
- DDX60 (DExD/H-box helicase 60)
- PMP22 (peripheral myelin protein 22)
- ZNFX1 (zinc finger NFX1-type containing 1)

Decreased expression (100):
- CD55 (CD55 molecule (Cromer blood group))
- TIMP3 (TIMP metallopeptidase inhibitor 3)
- GAPDH (glyceraldehyde-3-phosphate dehydrogenase)
- PTMA (prothymosin alpha)
- TMSB10 (thymosin beta 10)
- HSP90B1 (heat shock protein 90 beta family member 1)
- TRIO (trio Rho guanine nucleotide exchange factor)
- RPS6 (ribosomal protein S6)
- MEF2A (myocyte enhancer factor 2A)
- GNAS (GNAS complex locus)
- PGK1 (phosphoglycerate kinase 1)
- RPL11 (ribosomal protein L11)
- SULF1 (sulfatase 1)
- MTSS1 (MTSS I-BAR domain containing 1)
- NDRG1 (N-myc downstream regulated 1)
- IGF2 (insulin like growth factor 2)
- SQLE (squalene epoxidase)
- RPS8 (ribosomal protein S8)
- TPT1 (tumor protein, translationally-controlled 1)
- MT2A (metallothionein 2A)
- ESYT2 (extended synaptotagmin 2)
- S100A10 (S100 calcium binding protein A10)
- RPLP1 (ribosomal protein lateral stalk subunit P1)
- CLU (clusterin)
- ARL6IP1 (ARL6 interacting reticulophagy regulator 1)
- ATP1B1 (ATPase Na+/K+ transporting subunit beta 1)
- STC1 (stanniocalcin 1)
- RPS19 (ribosomal protein S19)
- SCD (stearoyl-CoA desaturase)
- RPLP2 (ribosomal protein lateral stalk subunit P2)
- LMO7 (LIM domain 7)
- IFITM3 (interferon induced transmembrane protein 3)
- RPS21 (ribosomal protein S21)
- RPS3 (ribosomal protein S3)
- CD44 (CD44 molecule (IN blood group))
- EMP1 (epithelial membrane protein 1)
- PHLDB2 (pleckstrin homology like domain family B member 2)
- HSPA5 (heat shock protein family A (Hsp70) member 5)
- MINDY2 (MINDY lysine 48 deubiquitinase 2)
- B2M (beta-2-microglobulin)
- FLNB (filamin B)
- FTL (ferritin light chain)
- ANXA2 (annexin A2)
- RPL12 (ribosomal protein L12)
- WASF2 (WASP family member 2)
- LRRFIP1 (LRR binding FLII interacting protein 1)
- ITCH (itchy E3 ubiquitin protein ligase)
- HSPG2 (heparan sulfate proteoglycan 2)
- CALU (calumenin)
- ERO1A (endoplasmic reticulum oxidoreductase 1 alpha)
- RPL35A (ribosomal protein L35a)
- RACK1 (receptor for activated C kinase 1)
- GOLGA4 (golgin A4)
- LDHA (lactate dehydrogenase A)
- TTC3 (tetratricopeptide repeat domain 3)
- RPL34 (ribosomal protein L34)
- SEC31A (SEC31 homolog A, COPII component)
- PPDPF (pancreatic progenitor cell differentiation and proliferation factor)
- RPL37 (ribosomal protein L37)
- MORF4L2 (mortality factor 4 like 2)
- RPLP0 (ribosomal protein lateral stalk subunit P0)
- IFITM1 (interferon induced transmembrane protein 1)
- RPS12 (ribosomal protein S12)
- RPS25 (ribosomal protein S25)
- PSD3 (pleckstrin and Sec7 domain containing 3)
- LMAN1 (lectin, mannose binding 1)
- RPS13 (ribosomal protein S13)
- S100A11 (S100 calcium binding protein A11)
- LOC112694756 (uncharaterized LOC112694756)
- RPL31 (ribosomal protein L31)
- RAB2A (RAB2A, member RAS oncogene family)
- RPL37A (ribosomal protein L37a)
- MARCKS (myristoylated alanine rich protein kinase C substrate)
- S100A9 (S100 calcium binding protein A9)
- COPB1 (coat protein complex I subunit beta 1)
- PTP4A2 (protein tyrosine phosphatase 4A2)
- RPL8 (ribosomal protein L8)
- YBX1 (Y-box binding protein 1)
- RPL5 (ribosomal protein L5)
- KCNK1 (potassium two pore domain channel subfamily K member 1)
- SH3BGRL3 (SH3 domain binding glutamate rich protein like 3)
- ID1 (inhibitor of DNA binding 1)
- RICTOR (RPTOR independent companion of MTOR complex 2)
- ANLN (anillin, actin binding protein)
- ITGA2 (integrin subunit alpha 2)
- RPL19 (ribosomal protein L19)
- RPS27 (ribosomal protein S27)
- RPL27A (ribosomal protein L27a)
- CAV1 (caveolin 1)
- RPL36 (ribosomal protein L36)
- YBX3 (Y-box binding protein 3)
- ADAMTS16 (ADAM metallopeptidase with thrombospondin type 1 motif 16)
- CBFA2T2 (CBFA2/RUNX1 partner transcriptional co-repressor 2)
- CANX (calnexin)
- CNRIP1 (cannabinoid receptor interacting protein 1)
- NAP1L1 (nucleosome assembly protein 1 like 1)
- RPL26 (ribosomal protein L26)
- GARS1 (glycyl-tRNA synthetase 1)
- EIF2S2 (eukaryotic translation initiation factor 2 subunit beta)
- GUK1 (guanylate kinase 1)

Gene set: Harringtonine_Hs 766T
Harringtonine perturbation in Hs 766T cell line (Tahoe Therapeutics)
